EP300
Homo sapiens, Harmonizome dataset CM4AI KOLF21J CRISPRi Gene Perturbation Atlas

E1A binding protein p300. This gene encodes the adenovirus E1A-associated cellular p300 transcriptional co-activator protein. It functions as histone acetyltransferase that regulates transcription via chromatin remodeling and is important in the processes of cell proliferation and differentiation. It mediates cAMP-gene regulation by binding specifically to phosphorylated CREB protein. This gene has also been identified as a co-activator of HIF1A (hypoxia-inducible factor 1 alpha), and thus plays a role in the stimulation of hypoxia-induced genes such as VEGF. Defects in this gene are a cause of Rubinstein-Taybi syndrome and may also play a role in epithelial cancer. [provided by RefSeq, Jul 2008] (NCBI Entrez Gene Database, 2033)

Set type: gene perturbation
Association: gene-gene perturbation associations by differential expression of gene A following perturbation of gene B
Measurement: gene expression by RNA-seq

Increased expression (228):
FAM90A26 GLYAT NCF1 RASSF10 CCL5 GPR137B TKTL1 LILRB3 TLX3 GRIA2 TM4SF5 TNNI1 EPPIN NYAP2 LAX1 FGF21 ZNF503 ENTHD1 PRICKLE4 DNASE1L2 ADRB2 RAX TNIP3 REN TMC2
SPACA5 RTP4 STEAP4 SLC10A6 NR4A3 FGF5 CD180 FAM81B MYO1G PTGS2 IL2RG FAM221B THRSP MS4A14 TMEM217 KHDC3L CRH MAGED4 S100A1 RHO CYP4B1 SPATA31H1 GUCY1A1 SMIM36 ANGPTL8
SLC7A13 YIPF7 CLDN16 SPEM1 SPRR2A PDC DEPP1 CCDC198 GK3 TMDD1 SMIM45 CALHM4 MINDY4B PEAK3 MEIOSIN SPDYE9 H2BC3 CLXN TRIM31 BDKRB1 MYH15 OVOL3 SPMIP10 CLDN2 DMP1
ELAVL4 SLC22A11 SRL CFHR3 PGC PDE1B LYLDT1 GC IMPG1 MLANA SYT15 COX8A NPIPB8 OR2D2 SAMD11 C1QTNF9 GJA8 SLC36A3 AKR1B15 MRLN NOG AQP8 UGT2B15 TAS2R50 WFDC8
TRADD TFAP2A PCDHGB4 OR3A3 GABRD SLC40A1 PYHIN1 MBOAT4 GP1BB VAX1 ZNF366 SPATA3 SLC6A13 OR4D2 LRRC25 DEFB135 ESPNL ZW10 ZNF835 FCER1G GOLGA8N IGLL1 CTSF SNURF PCDHGA7
PCDHGA2 P2RY13 ANKS4B CWH43 LRRC15 PIP SPRN ANXA8 CACNG3 TCF12 KCNH3 C4BPA NNMT LYZL1 GEMIN2 GPR179 ALOX5AP TGM3 GCM2 MAP4K5 LST1 MAGEC3 FAM25A CALML5 OR4E2
MC5R CFAP53 OVGP1 GTF3C1 RBBP7 H2AZ1 GOLGA8A C20orf203 CDC27 ITFG2 RAD51AP1 IFT122 TCP1 AP1AR WDR31 MIOX NARF TTPA ARG1 CCDC163 FIZ1 IKBKE AP2A2 CSMD1 NMBR
KATNAL1 CDC42BPG AXIN2 ELOVL6 KCTD17 TRPA1 RBP2 ZBTB46 IDI1 SMC1A PPP1R9B SKA1 NEMP1 PRKRIP1 ATP6V0A1 BARD1 S1PR2 MRPS14 GTF2I ADAMTS2 IDE AURKA EED EIF5 NPIPA5
IGBP1 IFFO2 PPT2 RAMAC MCTS1 CYP3A5 PTS GMCL1 TNRC6C ZNF713 TK1 DNAH5 CAMKK2 B3GALNT1 SLC38A5 GTF2H5 PTGR2 GRIK2 CXXC1 NAB1 PRP4K DGKK BABAM1 DCAF7 PARP11
WWOX TXNRD2 SPRED1

Decreased expression (166):
RORB, TLDC2, PSKH2, TPPP, NOTUM, BAAT, TNFSF13, EP300, SCNN1G, LRRK2, ZNF598, FKTN, AKNAD1, SGCG, KLKB1, TRPM8, TFDP2, CLCNKB, POU5F2, CPTP, TNR, GCOM1, ICAM5, CD36, C9orf43,
CFAP61, CRYBA1, DYRK1A, ALOX15, TM4SF19, HBA2, KIF1C-AS1, COX7A1, IDO1, JAZF1, RIIAD1, ART4, JARID2, SPINK4, TNFRSF6B, ARHGAP36, NTN5, XKR4, TBX19, PCK2, LANCL3, SLC25A3, UGT1A8, CELF2, SACK1A,
TPTE2, KCNJ2, TP63, H3C14, NUP107, CCDC97, FGD4, UNC5D, STAMBP, LDHAL6A, KLHDC8A, SEMA6A, BICDL1, BHLHE41, HPS5, PPP2R2B, DGKB, CRIPTO, PTPRQ, SCRG1, SYT15B, ACRBP, LIPA, GABRA1, EZR,
MAGEE1, SCPEP1, KCNMA1, ABCC3, ADGRL3, TUBB2A, KCNG3, RPS3, HACD1, PDE1C, CD24, GIPC1, TFEB, DGKI, ADCY2, SCFD2, ARL6IP5, ABHD1, BAIAP2L1, GLIPR1, PCDH7, CUEDC1, APOB, SLA, GYG2,
SPRR2F, H2AC20, TLR2, PRUNE2, NEBL, MAGI2, SRSF11, PHLDA3, ABHD2, TAP2, CFAP73, DCLK3, OVCH2, HLA-DPA1, CA7, PFKFB1, ITPR2, P3H2, ERBB2, TMEM150B, ASCC3, CCDC183, POGZ, CNMD, ARHGEF10,
SYT13, S100A10, RALA, KAZN, TMEM151B, AHCYL1, PRR16, JADE1, CRTC2, LPAR2, DST, SLC39A10, TCF7L2, LIMA1, SNCB, EPB41L5, FAT3, SDE2, SH3GLB1, TUBD1, FRMD4B, NSG1, NPM1, TRPC3, SERPIND1,
ACOT12, CHST9, FZD5, DIMT1, REXO4, FGF2, MRPL51, RUNX1T1, THY1, RAI14, TLL1, MPP2, BEX2, CRYAB, NAV3, SAMD3
